CPC004 HCC515 24H-benzonatate-10.0
Homo sapiens, Enrichr library LINCS L1000 Chem Pert

Set type: genes differentially expressed after treatment with a drug or compound
Resource: https://clue.io/

Up-regulated or higher (67):
OSM, DPF2, NPDC1, ING1, CDC14B, AURKA, HLA-DRA, ARID4B, TMEM161A, NOX1, CCDC30, HTT, CEP76, KCNK5, SOS2, KCNMA1, ARPC4, NEU2, POLR2I, INTS9, RNPS1, ITGA2, NPRL3, HYAL4, TXNRD1,
P2RY14, PPFIA1, APMAP, GNAI1, ITGA4, NPC2, FBXO7, AAGAB, COPS7B, BCL7C, NIT1, CDKN2A, PRPF18, AP1S1, HAUS5, ATP6V0A1, PPP2R5D, CCHCR1, P2RY2, TNFSF13, CAPN10, INF2, COL4A3, ZNF329, TBC1D1,
CLPB, BCR, DUSP6, CEP104, AFF1, EIF2B3, IL17RB, DOCK6, IDH3G, ATG9A, CPSF4, FAM234B, KCNJ5, COPZ1, ALOX5AP, ORC1, IFI16

Down-regulated or lower (53):
ACO2, ACSL5, ADD3, ADPRH, AKR1C1, ARHGAP33, ARHGAP35, ASCL1, ATP6V0E1, ATRX, AVP, B4GALT7, BAHCC1, BCAN, CALU, CASP10, CCDC40, CCDC81, CCL22, CD33, CDK16, CLCN7, CNGB1, DCT, DDX23,
DHRS12, DPT, DRD1, EHD1, EHD2, EIF1B, EML3, FBXW10B, FGFR2, FXR1, FZD2, GAR1, GLRX, H4C4, HBB, HCG4B, IDH2, MISP, NOX4, PEG3, PRG4, PSMA7, RNF24, RRN3, RUSF1,
SPR, ZNF821, ZNF91
